Organism: Homo sapiens
Source: Harmonizome dataset Carcinogenome Chemical Perturbation Carcinogenicity Signatures
Set type: small molecule perturbation
Association: gene-small molecule perturbation associations by differential expression of gene following small molecule perturbation
Measurement: gene expression by L1000 assay

Increased expression (4):
CCP110, USP6NL, SLC37A4, PPIP5K2

Decreased expression (13):
KRT14, OXA1L, YTHDF1, GMPR2, TBC1D31, ASB8, HAT1, MAP3K14, APEX1, ARFGAP1, ZMIZ1, HPRT1, TMEM160

Gene set: CRCGN015_MCF10A_48H:P08
4-aminodiphenyl 33.36 um perturbation at 48 h in MCF10A (Carcinogenome)
